Gene list: Genes Down-Regulated In Neuro2a Htt25Q-ni Vs Htt72Q-ni Vs Htt72Q-i: Transcriptional Signature 1 PMID28743452
Species: Mus musculus
Database: Enrichr library HDSigDB Mouse 2021
Study: PMID:28743452
Set type: gene signatures collected for Huntington's disease research
Resource: https://www.hdinhd.org/

Genes (491):
Abcb10, Abcd3, Acat1, Adamts10, Adat1, Adgrl1, Adnp, Akap8, Amd1, Ammecr1, Ampd2, Ankle1, Ankrd10, Anln, Anp32e, Ap1s2, Aplf, Apoe, Arglu1, Armc1, Aspm, Atad3a, Atm, Atp2c1, Atrx,
Aurka, Azi2, Bard1, Baz1b, Bcap29, Bclaf1, Bend3, Birc5, Birc6, Bora, Brd9, Brms1l, Brwd1, Btbd1, Bub1, Bzw1, C1ql1, Caap1, Cacybp, Cad, Camk4, Cbx3, Ccdc14, Ccdc88a, Ccnb1,
Ccnc, Ccne1, Ccng1, Cct6a, Cdan1, Cdc123, Cdc16, Cdc23, Cdc25c, Cdc7, Cdk13, Cdk2, Cdk2ap1rt, Cdk8, Celf1, Cenpa, Cenpe, Cenpf, Cenph, Cenpi, Cenpk, Cenpl, Cenpm, Cenpn, Cenpu,
Cep70, Cep76, Cetn3, Cggbp1, Chchd4, Chd9, Chek1, Chga, Chuk, Cisd2, Ckap2, Cks2, Clasp2, Cmpk1, Cnbp, Cnst, Cpsf6, Cpt1a, Creb1, Cse1l, Ctcf, Cul1, Cyb5b, Cycs, Dck,
Dctd, Ddx39b, Ddx5, Ddx56, Ddx6, Dek, Dgcr8, Dhx36, Dhx9, Diablo, Dicer1, Dido1, Dimt1, Dkc1, Dnajc10, Dnajc9, Dnmt1, Dok4, Drosha, Dzip3, E2f2, E2f3, Ebp, Eif1ax, Eif4g2,
Eif4g3, Elavl1, Elavl2, Elavl4, Eml4, Epb41l1, Erbin, Ercc6l, Eri1, Etv1, Etv6, Exo1, Exoc8, Ezh2, Fam199x, Fancb, Fanci, Fancm, Fbxl20, Fbxo30, Fbxw7, Fen1, Fra10ac1, Ftsj3, Gart,
Gcn1, Gcsh, Gemin4, Gemin6, Gle1, Gls, Gmfb, Gmnn, Gnpat, Golm1, Golt1b, Greb1l, Gria2, Grk4, Gse1, Gspt1, Gtf2i, Gtf3c2, Gucy1a2, H2ax, Hadhb, Hap1, Haus3, Haus6, Heatr1,
Heatr3, Hells, Helq, Hmgb1, Hmgb2, Hmgn1, Hnrnpa2b1, Hnrnpa3, Hnrnpab, Hnrnpd, Hnrnpdl, Hnrnph1, Hnrnpll, Hnrnpu, Hspd1, Hsph1, Htatsf1, Htra2, Ice2, Ifitm2, Igip, Impdh2, Incenp, Ing5, Inip,
Ints3, Ipo11, Irak1, Irf9, Irs1, Itpr1, Ivns1abp, Kat2b, Kif14, Kif20b, Kifc5b, Klhl42, Kmt2a, Kmt2b, Kmt5c, Knl1, Kntc1, Kpna2, Krcc1, L3mbtl2, Lage3, Larp7-ps, Letm1, Lin9, Lmnb1,
Lmnb2, Lpgat1, Lrif1, Lrpprc, Lsm2, Lsm3, Lsm5, Luc7l2, Luc7l3, Mad2l1, Magohb, Mak16, Map1b, Map3k7, Mapk12, Mast1, Mastl, Mcph1, Mdn1, Med14, Mga, Mier1, Miga1, Mlec, Mmgt1,
Mrpl41, Mrpl51, Msl1, Msl2, Mtf2, Mthfd1, Naa10, Naa15, Naa20, Naa38, Nasp, Ncapd2, Ncoa5, Ndor1, Ndufaf4, Ndufs1, Nedd4, Neil2, Nek2, Nnt, Nolc1, Nop2, Nop56, Nop58, Nucks1,
Nucleolin, Nudcd2, Nudt1, Nuf2, Nufip2, Nup133, Nup155, Nup205, Nup210, Odc1, Orc2, Orc6, Otud6b, Oxct1, Paf1, Paip1, Parp12, Pcf11, Pcnp, Pcnt, Pcsk6, Pdcd7, Pde5a, Pds5b, Pdzd8,
Phf20l1, Phip, Phtf2, Pidd1, Pigm, Pitrm1, Pkia, Plekha6, Plk1, Pno1, Pnpt1, Pola1, Pole2, Pole4, Polr1a, Polr1b, Polr1e, Pphln1, Ppid, Ppil1, Ppip5k2, Ppp1cc, Ppp1r15b, Ppp1r26, Ppp1r7,
Ppp4r3a, Prdx3, Prim1, Prkag2, Prpf19, Prpf4b, Psip1, Psma4, Psme2, Psme3, Ptbp2, Ptcd3, Ptma, Pttg1, Pus7, Pygo2, Racgap1, Rad51, Rad51ap1, Rai1, Ran, Ranbp6, Rasa1, Rbbp6, Rbm10,
Rbm26, Rbm28, Rbm3, Rbm6, Rbmx, Recql, Rfc5, Rfwd3, Rif1, Rnf168, Rnf7, Rpa2, Rpa3, Rpap1, Rpf2, Rps6ka6, Rrp1b, Rsl1d1, Sall2, Samhd1, Sass6, Satb1, Sec23ip, Selenoi, Senp1,
Senp2, Septin2, Septin7, Set, Setbp1, Setd7, Setdb1, Sf3a3, Sfpq, Sfxn2, Sgpp1, Sh3rf1, Shcbp1, Shmt1, Ska1, Ska2, Skida1, Slc10a3, Slc25a4, Smad5, Smarcad1, Smchd1, Smpd3, Sms, Snrpd1,
Snrpe, Son, Sp100, Spc24, Spen, Srsf1, Srsf10, Srsf2, Srsf3, Srsf6, Srsf7, Srsf9, Ssb, Stag1, Stat1, Stk35, Strn3, Sumo1, Sumo2, Suv39h2, Syncrip, Tacc1, Tacc3, Tardbp, Tasor,
Tcerg1, Tcof1, Tert, Tfdp1, Thoc1, Thoc2l, Tia1, Timeless, Timm17a, Tlnrd1, Tmed7, Tmpo, Tmx1, Tmx2, Tomm22, Top1, Topbp1, Tor1b, Tra2a, Tra2b, Traf3, Traip, Trim2, Trip6, Tspan13,
Tsr1, Ttc14, Ttf2, Ttk, Tub, Twf1, Tyms, Uaca, Ube2c, Ube2e3, Ube2n, Ube2v2, Ube4a, Ubn2, Ubp1, Ubr1, Uchl5, Upf1, Upf3b, Uqcrfs1, Usp1, Usp10, Usp48, Utp20, Vbp1,
Vma21, Wdr62, Wdr77, Xrcc2, Yy2, Zbtb5, Zc3h11a, Zcchc12, Zcchc14, Zdbf2, Zfc3h1, Zfhx3, Zfp91, Zhx1, Zkscan1, Zw10
